Organism: Homo sapiens
Source: Enrichr library LINCS L1000 Chem Pert
Set type: genes differentially expressed after treatment with a drug or compound
Resource: https://clue.io/

Up-regulated or higher (93):
SNX11, PDGFRL, KBTBD11, PROM1, GAPDH, ZNF93, DDB1, CYP2E1, IL16, ZYX, PPFIBP2, CTBP2, YME1L1, GM2A, TIMP3, CEP76, CTSE, LETM1, H2BC8, ACBD3, ZNHIT3, NFKBIB, NR4A2, PKLR, KIAA0509,
ZSCAN12, ATN1, ZP2, ZRSR2, LMX1B, GUF1, NRXN2, CPD, DTX2, ZNF10, APEH, PLCE1, DECR2, CNPY3, PSMD10, TGFBR2, FXYD7, IPO7, FOXM1, KDM4A, KCNK5, PSG3, AOX1, KCNMA1, ITPR1,
RBKS, YIPF1, ATP5MJ, TJAP1, CDH3, TDRD3, ITGA2B, OSBPL7, PPIA, ETS1, OLFML2B, AKAP13, IGHMBP2, LHX1, UBR7, SMC3, KARS1, PCBD1, LMO4, RPAIN, SULT1E1, PRPF18, PUS7L, KIF22, CACNA1I,
KLHL22, PTMA, TAPBPL, WSB1, GATA1, HS6ST1, KRT31, ZNF329, EYA2, WDR7, INO80B, HMOX1, MYCBP2, FBXO9, BNIP3, TBX10, MPZL1, CTNNAL1

Down-regulated or lower (36):
ACSBG1, DHRS12, EPB41L1, EVA1B, CLDN7, CPNE6, DNPH1, CACNB1, ATP2C1, DDX10, CSH1, COPZ2, DNASE2, CGREF1, GHITM, PTGDR2, HCG4, KNOP1, CEP83, HADHB, C6orf62, ARMCX6, SLC25A46, CYP2A7, COMT,
BBX, DPY19L2P2, EPB41L2, CASKIN2, ATG3, BABAM2, ADM, CCDC92, CEP85, CENPM, CPS1-IT1

Gene set: CPC003 HA1E 24H-fluvoxamine maleate-10.0
